CRCGN015_HEPG2_48H:A22
Homo sapiens, Harmonizome dataset Carcinogenome Chemical Perturbation Carcinogenicity Signatures

(4-chloro-2-methylphenoxy)acetic acid 106.59 um perturbation at 48 h in HEPG2 (Carcinogenome)

Set type: small molecule perturbation
Association: gene-small molecule perturbation associations by differential expression of gene following small molecule perturbation
Measurement: gene expression by L1000 assay

Increased expression (13):
- PPARG (peroxisome proliferator activated receptor gamma)
- MEF2C (myocyte enhancer factor 2C)
- PLSCR3 (phospholipid scramblase 3)
- UBE2L6 (ubiquitin conjugating enzyme E2 L6)
- HMOX1 (heme oxygenase 1)
- SNX11 (sorting nexin 11)
- PEAK1 (pseudopodium enriched atypical kinase 1)
- FAM216A (family with sequence similarity 216 member A)
- CLCC1 (chloride channel CLIC like 1)
- XPNPEP1 (X-prolyl aminopeptidase 1)
- MDH1 (malate dehydrogenase 1)
- ZNHIT3 (zinc finger HIT-type containing 3)
- SLC35A3 (solute carrier family 35 member A3)

Decreased expression (16):
SLC25A13, CDC20, CTSD, PHKA1, GARS1, ELOVL6, MAFF, CXADR, TF, DPPA4, CHD8, SNX16, SDCBP, TKT, ZNF12, ABCA12
